# LJP005 MCF10A 3H-dasatinib-3.33

Organism: Homo sapiens
Source: Enrichr library LINCS L1000 Chem Pert
Set type: genes differentially expressed after treatment with a drug or compound
Resource: https://clue.io/

Up-regulated or higher (40):
- GPM6B (glycoprotein M6B)
- ADH1B (alcohol dehydrogenase 1B (class I), beta polypeptide)
- VAV3 (vav guanine nucleotide exchange factor 3)
- EPHA3 (EPH receptor A3)
- TCF4 (transcription factor 4)
- CCDC47 (coiled-coil domain containing 47)
- SOD2 (superoxide dismutase 2)
- ZMYM2 (zinc finger MYM-type containing 2)
- DNAJC12 (DnaJ heat shock protein family (Hsp40) member C12)
- HSPA2 (heat shock protein family A (Hsp70) member 2)
- IL17RB (interleukin 17 receptor B)
- ID2 (inhibitor of DNA binding 2)
- SIK1 (salt inducible kinase 1)
- AEBP1 (AE binding protein 1)
- IRS2 (insulin receptor substrate 2)
- APOD (apolipoprotein D)
- HS2ST1 (heparan sulfate 2-O-sulfotransferase 1)
- IDH2 (isocitrate dehydrogenase (NADP(+)) 2)
- CYP1B1 (cytochrome P450 family 1 subfamily B member 1)
- GPNMB (glycoprotein nmb)
- SKAP2 (src kinase associated phosphoprotein 2)
- TSC22D3 (TSC22 domain family member 3)
- RSRP1 (arginine and serine rich protein 1)
- NEU1 (neuraminidase 1)
- RASGRP1 (RAS guanyl releasing protein 1)
- TOB1 (transducer of ERBB2, 1)
- MAN1A1 (mannosidase alpha class 1A member 1)
- NFIL3 (nuclear factor, interleukin 3 regulated)
- FZD7 (frizzled class receptor 7)
- TLE1 (TLE family member 1, transcriptional corepressor)
- RGS2 (regulator of G protein signaling 2)
- KAZN (kazrin, periplakin interacting protein)
- CA12 (carbonic anhydrase 12)
- ID3 (inhibitor of DNA binding 3)
- HOXA5 (homeobox A5)
- ARG2 (arginase 2)
- KLK6 (kallikrein related peptidase 6)
- FRZB (frizzled related protein)
- FOS (Fos proto-oncogene, AP-1 transcription factor subunit)
- SYNE2 (spectrin repeat containing nuclear envelope protein 2)

Down-regulated or lower (77):
CA1, SERPINE1, LDLR, MET, ANXA3, SFN, KYNU, DUSP6, ADRB2, FHL2, STARD13, MAP2K3, DKK1, AMOTL2, FOSL1, LGALS1, GLIPR1, ADORA2B, IGF2BP3, C3AR1, CD93, TNFRSF12A, KRT18, SMAD3, SLC25A37,
EMP1, PLEC, PMEPA1, MALL, HMGA2, DUSP7, PHLDA1, SNAP25, UPP1, MICAL2, IER3, DUSP5, TM4SF1, MEG3, PLAU, ALDH1A3, MYLK, MAP1B, CCN1, ITGB2, AXL, PDGFA, LAPTM5, SERPINB2, HBEGF,
CDCA4, PTPN12, SPP1, G0S2, SPAG4, LOXL2, EREG, CDC42EP3, EFNB2, PLAC8, CEACAM6, PHLDA2, CTSZ, PLAUR, ADO, ELK3, JUN, THBS1, ANPEP, IL1B, IER2, CCND1, ABCC3, F3, DUSP4,
B4GALT5, SRRM2
